Gene list: AC-45-YY00_0.01uM
Species: Homo sapiens
Database: Harmonizome dataset NIBR DRUG-seq U2OS MoA Box Gene Expression Profiles
Description: Dose=0.01uM, 4-[3-Amino-1-[4-chloro-5-methyl-6-(methylamino)pyridin-3-yl]-5-fluoroindazol-6-yl]naphthalen-1-ol (Novartis, 151345176)
Link: https://pubchem.ncbi.nlm.nih.gov/compound/151345176
Set type: drug perturbation
Association: gene-drug perturbation associations by differential expression of gene following drug perturbation
Measurement: gene expression by RNA-seq

Increased expression (2):
RPL34 CSNK2B

Decreased expression (3):
BID TBL3 LRWD1
